# CPC004 HA1E 24H-chlorpromazine-10.0

Organism: Homo sapiens
Source: Enrichr library LINCS L1000 Chem Pert
Set type: genes differentially expressed after treatment with a drug or compound
Resource: https://clue.io/

Up-regulated or higher (86):
ABCA6, ABR, ACOT7, ACSF2, ACTL7A, ADAM23, ADD3, AHCYL2, ALG12, ALX3, AMACR, ANK2, APOE, ARHGAP28, ARID3B, ATAD2, BATF, BHLHE40, BLCAP, CA12, CA4, CACYBP, CASP6, CBFA2T2, CCDC144A,
CDC40, CDHR1, CDK2, CDK4, CHRDL1, CHRNG, CIAPIN1, CLASP2, CLEC11A, COL1A1, CRISP3, CRK, CTF1, CYP3A43, DDX18, DDX19A, DLEC1, DLGAP4, DNAJC9, DPT, DSG2, DTL, ERLIN1, GMNN, GNA11,
GNB5, GTF3C2, GYS1, HDAC6, HLF, HLTF, HSD17B11, HTR3A, JPT2, KCNMA1, KLHL9, LINC01565, MACF1, MAPRE3, MSH6, NAXD, NOTCH1, NR0B1, PIK3R4, PLS1, PLXNA1, PMAIP1, PTBP2, PTK2B, RFX1,
RIMS2, RPL18, RPL39L, RUSF1, RUVBL1, SIKE1, SLC22A1, SLC3A2, SMC1A, SSTR3, ZNF329

Down-regulated or lower (49):
- GNS (glucosamine (N-acetyl)-6-sulfatase)
- GORASP2 (golgi reassembly stacking protein 2)
- ARHGDIA (Rho GDP dissociation inhibitor alpha)
- CEP57 (centrosomal protein 57)
- SGCB (sarcoglycan beta)
- NOLC1 (nucleolar and coiled-body phosphoprotein 1)
- COPZ1 (coat protein complex I subunit zeta 1)
- CSN1S1 (casein alpha s1)
- EPB41L1 (erythrocyte membrane protein band 4.1 like 1)
- FIRRM (FIGNL1 interacting regulator of recombination and mitosis)
- CDC14B (cell division cycle 14B)
- BAG4 (BAG cochaperone 4)
- ARID5B (AT-rich interaction domain 5B)
- CCDC59 (coiled-coil domain containing 59)
- CCDC25 (coiled-coil domain containing 25)
- GNAI3 (G protein subunit alpha i3)
- ATP2B2 (ATPase plasma membrane Ca2+ transporting 2)
- RGS2 (regulator of G protein signaling 2)
- FLAD1 (flavin adenine dinucleotide synthetase 1)
- LHCGR (luteinizing hormone/choriogonadotropin receptor)
- CDKN2D (cyclin dependent kinase inhibitor 2D)
- HLA-DRA (major histocompatibility complex, class II, DR alpha)
- AKT1 (AKT serine/threonine kinase 1)
- CCNC (cyclin C)
- ENPP1 (ectonucleotide pyrophosphatase/phosphodiesterase 1)
- MCUR1 (mitochondrial calcium uniporter regulator 1)
- C11orf71 (chromosome 11 open reading frame 71)
- BRD7 (bromodomain containing 7)
- KCNA6 (potassium voltage-gated channel subfamily A member 6)
- XBP1 (X-box binding protein 1)
- APOA1 (apolipoprotein A1)
- AASS (aminoadipate-semialdehyde synthase)
- CHML (CHM like Rab escort protein)
- TSKU (tsukushi, small leucine rich proteoglycan)
- DNAH17 (dynein axonemal heavy chain 17)
- SLCO5A1 (solute carrier organic anion transporter family member 5A1)
- GAPDH (glyceraldehyde-3-phosphate dehydrogenase)
- APMAP (adipocyte plasma membrane associated protein)
- GADD45B (growth arrest and DNA damage inducible beta)
- BCLAF1 (BCL2 associated transcription factor 1)
- ABHD2 (abhydrolase domain containing 2, acylglycerol lipase)
- FOS (Fos proto-oncogene, AP-1 transcription factor subunit)
- PRCP (prolylcarboxypeptidase)
- CEACAM5 (CEA cell adhesion molecule 5)
- STAMBP (STAM binding protein)
- FLJ42627 (uncharacterized LOC645644)
- RAB11B (RAB11B, member RAS oncogene family)
- CDK10 (cyclin dependent kinase 10)
- CDC42EP1 (CDC42 effector protein 1)
